# EX229_LS 180

Organism: Homo sapiens
Source: Harmonizome dataset Tahoe Therapeutics Tahoe 100M Perturbation Atlas
Set type: drug perturbation
Association: gene-drug perturbation associations by differential expression of gene following drug perturbation
Measurement: gene expression by RNA-seq

EX229 perturbation in LS 180 cell line (Tahoe Therapeutics)

Increased expression (100):
HSP90B1, HSP90AA1, SLC12A2, HSP90AB1, LDHA, ASPH, ENO1, EXT1, TPT1, GAPDH, DSPP, MED13, HSPD1, HSPA8, AFF1, AHNAK, EEF2, KRT18, TTC3, GMDS, ITGA6, HNRNPA2B1, PDIA3, EEF1A1, CANX,
CALR, LMO7, HDLBP, PDZD8, P4HB, B2M, SPTAN1, SQSTM1, TXNIP, ZSWIM6, HNRNPA1, ERO1A, MYO5B, ATP2B1, PPP1R15A, FAT1, CLCN3, UNC13B, SIK3, ATP1B1, DNAJA1, NAB1, DYNC1H1, CRY1, SPTBN1,
CRIM1, NPM1, GOLGA4, FTL, CD44, PGK1, HIVEP2, SERPINB1, MYL6, ARHGAP21, WHRN, ERC2, DNAJC5, EIF1, DNAJC3, PABPC1, MT2A, PITPNC1, HNRNPK, GOLGB1, GLS2, RPS8, MACF1, PCBP2, APLP2,
CLTC, ANXA2, BRD2, EIF4G1, EIF4G2, SERBP1, MBNL1, PLEC, SOX4, TMED2, LAMC2, KIAA1671, SPDYA, FHIP1A, RPL23, LRRFIP1, GBE1, RPL3, AKAP13, RPL7, GCLC, TGFBR3, IQGAP1, P4HA1, SGMS2

Decreased expression (100):
- NPSR1 (neuropeptide S receptor 1)
- GPRC5A (G protein-coupled receptor class C group 5 member A)
- CD55 (CD55 molecule (Cromer blood group))
- VCL (vinculin)
- TNS4 (tensin 4)
- NALF1 (NALCN channel auxiliary factor 1)
- MUC6 (mucin 6, oligomeric mucus/gel-forming (gene/pseudogene))
- CEMIP (cell migration inducing hyaluronidase 1)
- MUC5AC (mucin 5AC, oligomeric mucus/gel-forming)
- GPHN (gephyrin)
- SLC7A11 (solute carrier family 7 member 11)
- MDM2 (MDM2 proto-oncogene)
- TMSB10 (thymosin beta 10)
- RNF43 (ring finger protein 43)
- PTMA (prothymosin alpha)
- ZBTB20 (zinc finger and BTB domain containing 20)
- FLNB (filamin B)
- BCAT1 (branched chain amino acid transaminase 1)
- MAML2 (mastermind like transcriptional coactivator 2)
- GREB1L (GREB1 like retinoic acid receptor coactivator)
- MED13L (mediator complex subunit 13L)
- CALB1 (calbindin 1)
- ITGB4 (integrin subunit beta 4)
- PPARG (peroxisome proliferator activated receptor gamma)
- NDRG1 (N-myc downstream regulated 1)
- PNISR (PNN interacting serine and arginine rich protein)
- GCC2 (GRIP and coiled-coil domain containing 2)
- RAD51B (RAD51 paralog B)
- CD46 (CD46 molecule)
- PTPRR (protein tyrosine phosphatase receptor type R)
- PDLIM5 (PDZ and LIM domain 5)
- FHL2 (four and a half LIM domains 2)
- PRSS3 (serine protease 3)
- NRXN3 (neurexin 3)
- FUT8 (fucosyltransferase 8)
- FTH1 (ferritin heavy chain 1)
- LRCH1 (leucine rich repeats and calponin homology domain containing 1)
- NFIA (nuclear factor I A)
- NCOR1 (nuclear receptor corepressor 1)
- BCKDHB (branched chain keto acid dehydrogenase E1 subunit beta)
- TBC1D5 (TBC1 domain family member 5)
- ABHD2 (abhydrolase domain containing 2, acylglycerol lipase)
- FERMT1 (FERM domain containing kindlin 1)
- RNF217 (ring finger protein 217)
- MYO1D (myosin ID)
- PALLD (palladin, cytoskeletal associated protein)
- ROCK2 (Rho associated coiled-coil containing protein kinase 2)
- DENND1A (DENN domain containing 1A)
- IMMP2L (inner mitochondrial membrane peptidase subunit 2)
- RBPJ (recombination signal binding protein for immunoglobulin kappa J region)
- PUM2 (pumilio RNA binding family member 2)
- ANKRD11 (ankyrin repeat domain 11)
- TNFRSF10B (TNF receptor superfamily member 10b)
- CDC42BPA (CDC42 binding protein kinase alpha)
- RIN2 (Ras and Rab interactor 2)
- APBB2 (amyloid beta precursor protein binding family B member 2)
- KLK10 (kallikrein related peptidase 10)
- EGR1 (early growth response 1)
- SETD5 (SET domain containing 5)
- ZMYM2 (zinc finger MYM-type containing 2)
- ANXA3 (annexin A3)
- MECOM (MDS1 and EVI1 complex locus)
- RAB3GAP1 (RAB3 GTPase activating protein catalytic subunit 1)
- RBM39 (RNA binding motif protein 39)
- PAN3 (poly(A) specific ribonuclease subunit PAN3)
- EHBP1 (EH domain binding protein 1)
- HDAC2 (histone deacetylase 2)
- S100P (S100 calcium binding protein P)
- SLC35F3 (solute carrier family 35 member F3)
- POTEF (POTE ankyrin domain family member F)
- BCL2L1 (BCL2 like 1)
- WSB1 (WD repeat and SOCS box containing 1)
- TAF15 (TATA-box binding protein associated factor 15)
- PTEN (phosphatase and tensin homolog)
- FOXP2 (forkhead box P2)
- OGA (O-GlcNAcase)
- FOSL1 (FOS like 1, AP-1 transcription factor subunit)
- PICALM (phosphatidylinositol binding clathrin assembly protein)
- SLC20A2 (solute carrier family 20 member 2)
- GRIN2B (glutamate ionotropic receptor NMDA type subunit 2B)
- ACTN4 (actinin alpha 4)
- MBD5 (methyl-CpG binding domain protein 5)
- GDF15 (growth differentiation factor 15)
- FOXO1 (forkhead box O1)
- PTPN12 (protein tyrosine phosphatase non-receptor type 12)
- NT5C2 (5'-nucleotidase, cytosolic II)
- TANC1 (tetratricopeptide repeat, ankyrin repeat and coiled-coil containing 1)
- ANK3 (ankyrin 3)
- SNTB1 (syntrophin beta 1)
- CFTR (CF transmembrane conductance regulator)
- CADPS (calcium dependent secretion activator)
- ANTXR2 (ANTXR cell adhesion molecule 2)
- NR4A1 (nuclear receptor subfamily 4 group A member 1)
- ETNK1 (ethanolamine kinase 1)
- THSD4 (thrombospondin type 1 domain containing 4)
- RPL35A (ribosomal protein L35a)
- NEK7 (NIMA related kinase 7)
- MSI2 (musashi RNA binding protein 2)
- RPS24 (ribosomal protein S24)
- FOXP1 (forkhead box P1)
